Organism: Homo sapiens
Source: Enrichr library Disease Perturbations from GEO
Set type: genes differentially expressed in disease samples or models against controls
Resource: http://www.ncbi.nlm.nih.gov/geo/

Up-regulated or higher (376):
ABCC3, ABHD14B, ACOX2, ACSS3, ACTN2, ADAM8, ADAMTS13, ADAMTS9, ADARB1, ADCY10P1, ADD3, ADIRF, ADM, AHSA2P, ALDH1A1, ALDH2, ANGPTL7, ANKRD30A, ANXA13, APOL1, APOL3, APP, APPL2, ARHGAP24, ARHGAP32,
ARHGAP35, ARNT2, ART3, ASNS, ASPN, ATP6V0D2, BACE2, BACH1, BACH2, BANK1, BBS1, BBS2, BCHE, BEND5, BEND6, BEX1, BEX2, BIVM, BRWD1, BSPRY, BTG3, BTN3A2, C14orf132, C1D, C1QTNF3,
C1S, C7orf33, CACNA2D1, CACNA2D3, CAMP, CARF, CASP1, CASP4, CASP5, CBR3, CBS, CCDC74B, CCER1, CDH13, CDH16, CDKN1C, CDO1, CDON, CES4A, CFAP251, CFAP69, CFH, CFHR1, CFHR3, CFI,
CHODL, CHRNA4, CLDN10, CLDN14, CLEC18B, CLU, CNTN3, CNTN6, COL12A1, COL4A6, COL6A1, COL6A2, CREBRF, CRNKL1, CRYL1, CRYM, CSGALNACT1, CSTB, CXCL12, CXCL14, CXCL2, CXXC4, CYP2C19, CYP2C8, CYYR1,
DDIT3, DDX60, DHRS3, DHRS7C, DLGAP1-AS2, DLL1, DNAI2, DNAI7, DNALI1, DOCK11, DOK6, DRC10, DYNLRB2, ECHDC3, EFCAB13, EIF4EBP1, ELAPOR2, ELOVL4, EMB, EMILIN2, EMP1, ENKD1, ENPEP, EPHX2, ESRRG,
FAM187A, FAM217A, FBXO15, FEZF2, FGF7, FKBP10, FLJ31715, FOXN3-AS2, FRMD4A, FRY, FXYD6, GAA, GART, GATD3, GBP2, GBP4, GC, GDF9, GEM, GIMAP5, GLI1, GLI3, GPC6, GRAMD1C, GREM1,
GTF2IRD2, GUCY1B1, HAPLN1, HEPH, HESX1, HLA-C, HLA-DMB, HLCS, HOXC10, HOXC9, HOXD8, HSD11B2, HSF2BP, HSPA13, HSPB2, HSPBAP1, HTRA1, IARS1, ID2, IFI44, IFI44L, IFIT2, IFT27, IL18R1, IMPA2,
IQCK, IRX2, ITGBL1, ITM2C, ITPKA, JAKMIP2, JAM2, JAZF1, JDP2, KCNIP4, KCNK17, KCNS3, KLK12, KRT222, LAMA4, LAMP3, LCA5L, LHX9, LINC00161, LOC100507431, LPAR1, LRFN5, LRRC49, LRRCC1, LSAMP,
LTBP3, LYLDT1, LYPD6B, MAGI2, MAP3K5, MAP3K8, MAP6, MCHR2, MDK, MEGF10, MEST, METTL27, MIR503HG, MMP3, MORC3, MORN4, MROH8, MRPS6, MTHFD2, MX1, MXRA5, MYOM2, NBPF3, NEK11, NEK9,
NEURL3, NFATC1, NIBAN1, NMRK1, NR0B1, NRG2, NRG3, NTNG2, NUDT10, NXPE1, ODAD4, OGDHL, OPLAH, OR8K5, OTUD7B, PAN2, PAPLN, PARP15, PAXBP1, PCDH17, PCK2, PCNT, PCYOX1L, PDZK1, PGAP3,
PGAP4, PHGDH, PID1, PKHD1, PLA1A, PLPP7, PLXDC2, PMP22, PODXL, PPIL6, PPP1R1A, PREX1, PRKAR2B, PRNP, PRRT2, PRRX2, PSAT1, PSPHP1, PTPN13, PTTG1IP, PTX3, PWWP3B, RAPGEF5, RARRES1, RFXAP,
RGL3, RIN2, RNF24, RORA, RPS6KA2, RSPH1, RTN1, RUNX1T1, SAA2, SAMD9L, SATB1, SCG2, SCG5, SCIN, SCN9A, SCRG1, SETD5, SFRP4, SH3YL1, SHANK2, SLC13A3, SLC1A3, SLC25A27, SLC25A43, SLC6A15,
SLC7A8, SLITRK4, SMARCD1, SMIM19, SNHG32, SORCS2, SORL1, SPART, SPEF2, SPG11, SPON1, SPX, SRD5A2, SSX2IP, STEAP2, STOX2, STX1B, SULT1C2, SUMO3, SUN3, SYNE2, SYTL1, TAFA5, TCEA2, TCEA3,
TCEAL7, TCN2, TCTN1, TEKT3, TENM4, TESMIN, TEX35, THEMIS2, TIAM2, TLR3, TMC3, TMEM255A, TMTC1, TMTC4, TOX2, TPBG, TPCN1, TRAPPC6A, TRIM45, TRIM51, TSHZ1, TSNAXIP1, TTC21A, TTC3, UBQLNL,
UCN, UGT2B10, UGT2B11, UGT2B7, UNC5CL, VASN, VAV3, VAX2, VCAM1, VEPH1, VGF, WNT10A, WT1, ZBBX, ZBED8, ZDHHC11, ZDHHC15, ZIC1, ZNF185, ZNF404, ZNF44, ZNF521, ZNF536, ZNF711, ZSCAN18,
ZSCAN4

Down-regulated or lower (224):
ABCB1, ABCC9, ACMSD, ADAP2, ADGRG3, ANGPTL4, ANKS4B, AP1M2, AP1S3, APBB1IP, AREG, B4GALT6, BMPR1B, BTBD7, C3orf52, CARD6, CCDC198, CCL18, CCL20, CCL4, CCL7, CCND2, CCR3, CD37, CD70,
CDH11, CDH7, CDS2, CKB, CKS2, CLDN2, CLDN6, CLEC3A, CNGB3, CNN1, CNTNAP2, COL3A1, COMP, COQ3, CORO1A, CPA4, CPM, CRB3, CYP24A1, DAOA, DAW1, DDC, DDI1, DENND1A, DPP3,
DSC3, ECSCR, EDN1, EDN2, EGR1, EGR3, EPHA5, EPPK1, ERAP2, F3, FAM133B, FAR2, FER, FGB, FGFBP1, FGL1, FILIP1L, FLJ31713, FOXL2, FZD10, GAL, GFOD1, GFRA1, GJA1, GJA10,
GJC1, GLDC, GLIPR1, GOLT1B, GPATCH11, GPR101, GPRC5A, H19, H2BC9, HCK, HK2, HLA-DPA1, HLA-DPB1, HMOX1, HS3ST2, IGFBP5, IGSF6, IL10, IL11, IL18, IL1B, IL1R2, INHBA, INKA2, INMT,
INSL6, IRAG2, IRS4, ITGB6, JPT1, KCNA4, KCNJ16, KITLG, KRT12, KRT23, KRT33A, KRT34, KRT7, KRTAP1-1, KRTAP3-1, KRTAP5-8, KYNU, LAMB3, LCE1E, LDLR, LFNG, LMCD1, LOC643733, LVRN, M1AP,
MAGEA8, MAGEC2, MCC, MCF2L2, MCFD2, MGAT4C, MRAP2, MROH2B, MT1F, MT1M, MYO18B, NCS1, NDST4, NGB, NIPAL3, NKAPL, NOCT, NOSTRIN, NOX4, NPPB, P2RY2, PALMD, PANK3, PCSK9, PDPN,
PEG10, PGM2L1, PLAAT1, PLAAT3, PLCZ1, PLD5, PNMA2, POLR3G, POP1, PPBP, PROCR, PRPS1L1, PRSS23, PSG1, PSG5, PSG9, PSORS1C1, PTCHD1, PVALB, RAB12, RAB42, RARB, RBP7, RETREG1, RGS22,
RGS4, RIGI, RIMS2, RNF128, RPRM, SEMA3E, SERPINI1, SFN, SGCA, SLC18A1, SLN, SMURF2, SOX17, SPHK1, SQLE, SRGN, STAC, STK38L, TAPBP, TBC1D19, TFAP2B, TIMM8A, TLL2, TM4SF1, TMEM154,
TMEM45A, TMOD3, TMTC3, TNFAIP6, TNFAIP8, TRPC4, TSPAN13, TSPAN2, TTTY9A, TUBB, TUBB2A, TUBB3, TUBB4B, UCHL3, UNC13D, UNC93A, VAMP8, VASP, VIT, WWTR1, YKT6, ZBED10P, ZFP42, ZNF774

Gene set: Down Syndrome C0013080 human GSE10758 sample 310
Study: GSE10758
